# etamsylate-4576

Organism: Homo sapiens
Source: Harmonizome dataset CMAP Signatures of Differentially Expressed Genes for Small Molecules
Set type: small molecule perturbation
Association: gene-small molecule associations by differential expression of gene following small molecule perturbation
Measurement: gene expression by microarray

Increased expression (99):
- MUC5AC (mucin 5AC, oligomeric mucus/gel-forming)
- CTAG2 (cancer/testis antigen 2)
- PEX5L (peroxisomal biogenesis factor 5 like)
- NUP160 (nucleoporin 160)
- NCBP1 (nuclear cap binding protein subunit 1)
- AMOT (angiomotin)
- NOVA2 (NOVA alternative splicing regulator 2)
- ERN2 (endoplasmic reticulum to nucleus signaling 2)
- SERHL2 (serine hydrolase like 2)
- CRHR2 (corticotropin releasing hormone receptor 2)
- CGA (glycoprotein hormones, alpha polypeptide)
- LCOR (ligand dependent nuclear receptor corepressor)
- HIF3A (hypoxia inducible factor 3 subunit alpha)
- HLA-F (major histocompatibility complex, class I, F)
- ZNF710 (zinc finger protein 710)
- VCL (vinculin)
- HEMK1 (HemK methyltransferase 1, mitochondrial release factors N(5)-glutamine)
- CAMSAP1 (calmodulin regulated spectrin associated protein 1)
- P2RY4 (pyrimidinergic receptor P2Y4)
- KRT2 (keratin 2)
- ATP10B (ATPase phospholipid transporting 10B (putative))
- PCDHA9 (protocadherin alpha 9)
- CYP3A4 (cytochrome P450 family 3 subfamily A member 4)
- SLC22A1 (solute carrier family 22 member 1)
- IL33R (interleukin 33 receptor)
- ITPR2 (inositol 1,4,5-trisphosphate receptor type 2)
- PQBP1 (polyglutamine binding protein 1)
- BCL2 (BCL2 apoptosis regulator)
- FAM174B (family with sequence similarity 174 member B)
- CD101 (CD101 molecule)
- IFNA17 (interferon alpha 17)
- CALD1 (caldesmon 1)
- B4GALT1 (beta-1,4-galactosyltransferase 1)
- SULT4A1 (sulfotransferase family 4A member 1)
- PYHIN1 (pyrin and HIN domain family member 1)
- NECTIN1 (nectin cell adhesion molecule 1)
- KCNH6 (potassium voltage-gated channel subfamily H member 6)
- RB1 (RB transcriptional corepressor 1)
- CDH8 (cadherin 8)
- TMPRSS4 (transmembrane serine protease 4)
- CACNA1I (calcium voltage-gated channel subunit alpha1 I)
- PPP4R4 (protein phosphatase 4 regulatory subunit 4)
- ZNF93 (zinc finger protein 93)
- CROCCP3 (CROCC pseudogene 3)
- TCL6 (T cell leukemia/lymphoma 6)
- DIAPH2-AS1 (DIAPH2 antisense RNA 1)
- GPR183 (G protein-coupled receptor 183)
- LOC100129648
- LILRB3 (leukocyte immunoglobulin like receptor B3)
- CCDC33 (coiled-coil domain containing 33)
- KCND3 (potassium voltage-gated channel subfamily D member 3)
- SLA (Src like adaptor)
- GABRA2 (gamma-aminobutyric acid type A receptor subunit alpha2)
- SLC18A3 (solute carrier family 18 member A3)
- ASPHD1 (aspartate beta-hydroxylase domain containing 1)
- HTR7 (5-hydroxytryptamine receptor 7)
- ZNF117 (zinc finger protein 117)
- TRIM25 (tripartite motif containing 25)
- ESR1 (estrogen receptor 1)
- IKZF1 (IKAROS family zinc finger 1)
- GLS (glutaminase)
- LIMD1 (LIM domain containing 1)
- HLA-DMB (major histocompatibility complex, class II, DM beta)
- LLGL1 (LLGL scribble cell polarity complex component 1)
- SDS (serine dehydratase)
- ACTN2 (actinin alpha 2)
- GK2 (glycerol kinase 2)
- PENK (proenkephalin)
- MORN1 (MORN repeat containing 1)
- LRP4 (LDL receptor related protein 4)
- BHMT2 (betaine--homocysteine S-methyltransferase 2)
- SOCS3 (suppressor of cytokine signaling 3)
- PLD1 (phospholipase D1)
- PTPN22 (protein tyrosine phosphatase non-receptor type 22)
- GLS2 (glutaminase 2)
- TBX5 (T-box transcription factor 5)
- BTF3P11 (basic transcription factor 3 pseudogene 11)
- FHIT (fragile histidine triad diadenosine triphosphatase)
- FAM135A (family with sequence similarity 135 member A)
- ADTRP (androgen dependent TFPI regulating protein)
- ABCC2 (ATP binding cassette subfamily C member 2)
- SSX3 (SSX family member 3)
- SCAND2P (SCAN domain containing 2 pseudogene)
- CLCA2 (chloride channel accessory 2)
- DOK1 (docking protein 1)
- SLC11A1 (solute carrier family 11 member 1)
- OSBPL10 (oxysterol binding protein like 10)
- CERNA1 (competing endogenous lncRNA 1 for miR-4707-5p and miR-4767)
- IGHA1 (immunoglobulin heavy constant alpha 1)
- RUNX1 (RUNX family transcription factor 1)
- ERC2-IT1 (ERC2 intronic transcript 1)
- MTCL2 (microtubule crosslinking factor 2)
- PCDHB3 (protocadherin beta 3)
- CRLF1 (cytokine receptor like factor 1)
- PRKACG (protein kinase cAMP-activated catalytic subunit gamma)
- MMP9 (matrix metallopeptidase 9)
- NUP54 (nucleoporin 54)
- FAM224A (family with sequence similarity 224 member A)
- CACNA1G (calcium voltage-gated channel subunit alpha1 G)

Decreased expression (98):
ABCA3, ABHD18, ACTR3B, ADGRG2, ANP32A-IT1, ATAD5, AXIN1, BTF3P12, C10orf88, C6orf47, C9orf40, CAND2, CBR4, CBX8, CDADC1, CDT1, CEP112, CIRSR, CLSPN, CLUHP3, CNNM1, DCAF17, DMTN, EFNA3, ELSPBP1,
EN2, EPHX2, ERCC2, ERMAP, FAM186A, FGD1, FKBP1B, FOXD1, GMEB1, GREB1L, GTF2A1, GUSBP3, HIVEP1, HOOK1, HOXA1, HS1BP3, HSPA1L, IFT54, IL7, IRAK4, IRF2BP1, KDM4D, LINC00597, LOC730101, LSM14B,
LYL1, LYPD3, MAGEH1, MANBA, METTL25B, MOXD1, MTG1, MYL5, NDP, NME5, NOD1, OVGP1, PHACTR4, PHC1, PHC2, PIK3R2, PLEKHB1, PPAN, PUS7L, RAB5B, RUSC2, SLC46A3, SMARCD3, SNHG20, SNPH,
STON1, SUGCT, SYT17, TEP1, TGFBI, THOP1, TMEM51, TRABD, TRDMT1, TUBA3C, UGT8, UNKL, WDR18, WDR4, ZFTA, ZNF197, ZNF212, ZNF276, ZNF324, ZNF408, ZNF551, ZNF668, ZNF702P
